Organism: Homo sapiens
Source: Enrichr library LINCS L1000 Chem Pert
Set type: genes differentially expressed after treatment with a drug or compound
Resource: https://clue.io/

Up-regulated or higher (150):
KRT5 PRAME SESN1 SERPINB2 METRN SFRP1 ME1 CYBB IL1A HLA-B LAGE3 HLA-F TRA2A IGFBP3 TGFB1I1 QPCT H1-2 PTPRD MARCHF6 SERPINF1 PDK4 IER5 BMP2 EMP1 CTSS
CCND2 MAFB FASTKD5 BAALC CRTAP LYN MRC2 HSD11B1 S100A9 ZMAT3 SNHG32 CD44 CA12 EPHX1 CD52 WT1 CCN1 NPDC1 RAMP1 PLTP KLHL24 PTGS1 LZTS3 SMAD3 HMOX1
HLA-C LRPAP1 GPRASP1 PSMB8 DKK3 CD81 SFN CLEC2B IGFBP2 APBA2 AKAP12 ZBTB10 ITM2A ARPP19 SAT1 ALDOC TSPAN7 ALDH1A3 HLA-DQA1 PTN AREG WLS XIST BBOX1 GADD45A
COL4A5 CXCL8 CTSB NSG1 SDC2 ZFPM2 EGR1 FOSL1 BEX1 HLA-DQB1 MSX1 BTG3 RPL38 MXRA7 CTTN HLA-G ECM1 TUSC3 JUP HBEGF SRSF11 SCD5 HBE1 CFI NR4A2
CXADR SLC25A36 CHERP SLC1A3 MT1X SCG5 FEZ1 PRNP GPX3 IGFBP7 NCAM1 SCPEP1 HLA-E PCK1 CCL20 SPRY1 MAOA PLAT BHLHE40 ATF3 OPHN1 GCLC RALGDS FOS SPRY2
BCHE CST3 STC1 SPARCL1 CYTL1 HS3ST1 ESR1 RAC2 GBP1 P2RX5 PSMB9 ADIRF AXL CDKN1A PELI2 WWP1 LDHB KRT6A FOLR1 TFPI2 MT1E ZNF91 NDRG1 CSTA FHL2

Down-regulated or lower (68):
CLIC3 MSRB1 CD24 RMI1 SORL1 ACTC1 PDS5A JCHAIN TSPAN8 RALBP1 DKK1 NMI LPIN2 NPY1R HSPH1 ZDHHC6 CCND1 POP4 MSH2 JADE2 XPO1 CENPU SLC2A10 CDK19 ZNF185
ATF5 MB ADGRG2 MUC5B PKP1 ATF1 SAP30 ATMIN ALCAM ADGRG6 SMC4 OPN3 SH3BP4 BRCA1 NDC80 HSPA8 MELK IMP3 SCEL KRT23 CENPA TOP2A ACTA1 KLHL21 IMPA2
ARMCX2 SPTSSA CNOT7 PSMG1 AURKA PCM1 USO1 KDELR3 DNAJB1 EXO1 KRT7 CMAHP LUM BNIP3 TIMM9 ELF5 HOXC6 POLE2

Gene list: LJP006 MCF7 24H-AT-7519-0.37
